Organism: Homo sapiens
Source: CM4AI KOLF21J CRISPRi Gene Perturbation Atlas, Harmonizome

Up-regulated genes (249):
DNAH8, AGXT2, ROPN1B, BEAN1, KPNA7, NPIPB7, C15orf62, SLA2, TEX29, DDIAS, CSF3R, GDNF, TANGO2, XIRP2, PAG1, GTF2A1L, TBC1D21, NPM2, UCN, CTXND1, CNGA1, IL31RA, BTBD19, TESK1, PPP1R15B,
ITK, MCEE, GOLGA7B, ATP5MGL, PKDREJ, ZNF598, TMIGD1, TMOD4, DST, MS4A4A, GLYR1, GPR149, TRPC5OS, SPINK14, GUCY2F, RHCE, MAGIX, C8orf48, IFI16, CNTNAP4, SERF1A, PRG4, SIGLECL1, SPAG4, OMP,
PLSCR3, OXGR1, CDKN2B, GPR143, NPPB, BTK, FIBIN, SLC39A5, EPPIN, NXPH4, TAAR9, C21orf91, OLIG1, CCDC184, ADRA1B, F2RL3, CCN3, SSTR5, PNLIPRP3, BDKRB2, CYP3A4, C1QL3, DDX53, APOBEC1, TBX22,
AANAT, CRYBA1, CDHR5, UTS2, AWAT1, SLC12A3, UPK3A, HDAC9, RPIA, AHCY, IL16, CCL27, CARF, MSANTD1, CTSF, FPR2, ANKRD34A, CTSW, MAK16, SH3BGRL2, ERBB2, HTR6, PTGDS, HPX, ADGRG1,
SLC24A4, MYL2, SMIM32, MSX1, SOWAHB, C17orf107, MAB21L3, LOC124902436, CLEC4G, SEL1L2, HIGD1C, MED25, SPRYD7, TSPAN8, EFR3A, KCNH3, MYLK2, PDGFRL, FEZ1, LGALS14, FUT3, RORC, CDHR4, EFCAB3, MYOD1,
DUSP8, MRPS10, SLC26A4, IMPG2, PPM1A, FSHR, ZFAND2B, PSORS1C2, ADGRD1, PLGLB1, USB1, PBLD, TPK1, SCN7A, EPOP, WDR73, GPR183, RASL11B, R3HDML, MB, CFAP299, NLRP10, C11orf16, SPMIP3, MOK,
SP140L, TPRN, SLCO4C1, TRIM74, GAL3ST2, CFAP47, FAM187B, VCF2, XYLB, DCDC2C, FAM240C, C3AR1, ALCAM, HCRTR1, PADI1, STX11, RXFP2, ATP6V1D, RNF138, KMT2A, XKR5, FRG2C, PPBP, CIMIP2C, SCGB1A1,
USP49, GOLGA6L4, PLXDC1, BTG4, HAVCR1, TRPV2, ZNF468, TNFAIP3, IRX5, EPO, OR1F1, APOBEC3D, IQCF3, ANXA11, HRH4, SEPTIN7, MS4A13, CHRNB4, MCL1, TBC1D26, RAD21L1, GSDMA, CRTC3, DDX49, SLC5A1,
BRINP2, METTL24, UNC93A, HTRA4, APOC4, LRRC43, FNDC11, MYOZ2, IGIP, MAP1LC3C, OAZ2, HBA1, RAP2A, EP400, SYT1, AKR1C2, FRMD4A, ABHD15, HK3, CTAGE9, WFS1, NPIPB15, NMUR2, OR10R2, PCDHGA11,
ANKRD62, CEP72, TMPRSS4, TMPRSS12, HTR3E, CXCL12, TLR3, EDC3, SPATA24, TRPC4, UBL7, KCNK18, ZNF582, TAF1D, SLC22A7, TP53INP2, TEX52, EXOC3L1, BTF3, SRPK3, SEPTIN3, ZNF705A, WNT8B, KCNIP3

Silenced gene: GALNT4
